# MCF7 PFI-1 10NM 24H

Organism: Homo sapiens
Source: Enrichr library Sciplex Drug Perturbation Signatures 2025
Set type: genes differentially expressed after treatment with a drug or compound
Resource: https://jaspar.elixir.no/

Up-regulated or higher (499):
ABCB10, ABHD2, ACOD1, ACTG1, ACTN4, ACTR2, ADAR, AFF1, AFF4, AGO3, AGPAT5, AGR2, AKAP13, ALDH7A1, ANAPC16, ANKRD13D, ANKRD28, AP2S1, APOD, APP, APPBP2, ARAF, ARFGEF2, ARFGEF3, ARIH2,
ARSG, ASAP1, ASAP2, ATG10, ATG4B, ATG7, ATP11B, ATP5F1C, ATP5MF, ATP6V0D1, ATP6V1G1, ATXN1, ATXN3, AZIN1, B4GALT1, BCAP31, BCLAF1, BDP1, BICRAL, BMPER, BMPR1B, BRF1, BSG, BTBD7, C2CD3,
CA12, CABLES1, CALR, CAMK2G, CANT1, CAPN13, CAPZA1, CASK, CAV1, CBR4, CCDC125, CCDC85C, CCNB1IP1, CCNY, CDC25C, CDC27, CDC42SE2, CDON, CENPX, CEP350, CEP83, CHCHD2, CHD8, CIAO2A, CLEC16A,
CLIC4, CLIP1, CNKSR3, CNNM2, COL4A5, COPE, CORO1B, CORO1C, COX6A1, CPEB3, CRADD, CSNK1A1, CTNNA1, CTNND1, CTNND2, CUEDC1, CUX1, DAD1, DDX17, DDX50, DHX15, DIAPH2, DLG5, DLGAP4, DNAAF9,
DNAJB6, DNAJC8, DNMBP, DNPEP, DOCK1, DSTN, EEIG1, EGR1, EIF3B, EIF4A1, EIF4EBP2, ELAPOR1, ELF2, ELP2, ENO1, ENPEP, EPRS1, ERC2, ERH, ERLEC1, ESR1, ESRRA, ETFA, EVL, EZR,
FAM13B, FAM174B, FARSB, FAU, FBH1, FBXO11, FBXW8, FGF13, FHIT, FKRP, FKTN, FLNB, FNBP1, FOXO1, FOXP1, FTSJ3, FXYD3, GAB2, GAPDH, GCLC, GLRA3, GMDS, GNA14, GPRC5A, GRAMD1A,
GREB1, GREB1L, GRIPAP1, GSTO2, GTF3C2, H1-10, H2AZ2, H3-3B, HADHA, HIBADH, HIF1A, HIVEP3, HLA-B, HMCES, HNRNPL, HNRNPR, HOOK2, HS3ST3A1, IARS1, ICE2, IDH2, IFI27, IFI6, IFITM3, IGF1R,
IKZF2, INPP4B, INTS1, IREB2, IRS2, ISY1-RAB43, ITCH, ITFG2, ITGB4, ITGB5, JMJD1C, JUN, KAT6B, KATNIP, KAZN, KDM5B, KHSRP, KLF12, KRT19, KRT8, LAMA5, LAMP2, LDHD, LETMD1, LGALS3,
LGALS3BP, LIN52, LMF1, LMNB1, LOC112694756, LPGAT1, LRMDA, LRP1B, LSR, MACF1, MAP3K2, MAP4, MAP7, MAPK9, MAPT, MCC, MCM9, MCU, MDM2, METAP2, MFN1, MGAT5, MGRN1, MIB1, MICU2,
MLPH, MLXIP, MNX1, MON2, MORF4L2, MPV17, MPZL3, MRNIP, MRPL10, MRPL37, MSH3, MTG2, MTM1, MTSS1, MYL12A, MYL6, MYO5C, MYO9A, NAA25, NACA, NARS2, NCKAP5, NCOA2, NDUFS8, NEBL,
NEO1, NIBAN2, NIPBL, NMD3, NOL10, NR2F2, NRF1, NT5C2, NUAK1, OGDH, OPHN1, OSBPL10, OSGIN2, PAIP2, PARD3, PARD6B, PARK7, PARP4, PATJ, PCCA, PCED1B, PDZRN3, PFKP, PHIP, PI4KA,
PIGU, PIK3C2B, PIP5K1A, PITPNC1, PKM, POLA1, POLR2A, POTEF, PPIB, PPIL2, PPM1E, PPP3CA, PRAG1, PRKCE, PRPSAP2, PRRT3, PSEN1, PSMB5, PSMD4, PSMD5, PTCD3, PTK2, PTPRK, PUF60, PUS7,
QSOX1, QTMAN, R3HDM2, RAB10, RAB25, RAB30, RAB3D, RABL3, RALGAPA2, RANBP10, RB1CC1, RBBP5, RBBP7, RBM14-RBM4, RBM3, RBM47, RBPJ, RC3H1, RDX, RERE, REST, RGS6, RHEB, RIC1, RMND1,
RMND5B, RNASE12, RNF181, RPL10A, RPL11, RPL13A, RPL18, RPL18A, RPL28, RPL31, RPL32, RPL38, RPL7, RPLP1, RPN2, RPS12, RPS18, RPS27, RPS27A, RPS29, RPS6KA5, RPS6KB1, RSRP1, RYBP, S100A10,
SASH1, SCAF8, SCMH1, SEC16A, SEMA4B, SEPTIN9, SERF2, SERINC5, SETDB1, SF3B3, SFMBT2, SGMS1, SGSM2, SH3D19, SH3GL1, SHOC2, SHROOM2, SLC25A13, SLC27A3, SLC38A9, SLC39A6, SLC52A2, SLC6A14, SLC7A5, SMARCC1,
SMC1A, SMCHD1, SNED1, SNRPA, SNX1, SNX29, SOD2, SPAG9, SPIDR, SPINT2, SPIRE1, SPNS1, SPTSSB, SREBF1, SREBF2, SRFBP1, SRP14, SRPK1, SRSF11, SRSF4, ST6GALNAC2, STC2, STIL, STK38, STK4,
STX16, STXBP5, STYXL1, SUSD6, SVIL, SYTL2, TAC4, TANC1, TANK, TBC1D8, TBCE, TBCK, TBL1XR1, TCF25, TCTN3, TEX2, THSD4, TIAM1, TJP1, TK1, TLK2, TM9SF3, TMBIM6, TMCC1, TMEM120B,
TMEM150C, TMEM178B, TMEM184C, TMEM248, TMEM44, TMEM64, TNRC18, TPI1, TPM4, TRA2B, TRIM28, TRIM33, TRIM37, TRIO, TSC22D1, TTBK2, TTC1, TTC23, TTC28, TUBD1, TXNIP, TXNRD1, UBE2D2, UBE2H, UBE4A,
UEVLD, UGDH, UIMC1, UNK, UQCC1, UQCRH, UQCRQ, USF2, USP15, USP34, USP42, UTRN, VAC14, VASP, VCL, VGLL4, VIRMA, VMP1, VPS13B, VPS72, VWA8, WDR59, WDR70, WDR81, WWP1,
XBP1, YWHAZ, ZBTB20, ZBTB4, ZC3H13, ZC3HAV1, ZCCHC7, ZHX2, ZMYM2, ZMYM5, ZMYND8, ZNF280D, ZNF33B, ZNF43, ZNF518A, ZNF609, ZNF623, ZNF644, ZNF668, ZNF710, ZNF75A, ZNF791, ZNFX1, ZSWIM5

Down-regulated or lower (498):
BRWD1, BRIP1, NEK7, SLC39A11, H2AC6, ERBIN, PDS5A, MRTFA, SUZ12, GPD2, CELSR1, GPHN, HECTD1, NBEAL1, RITA1, SAPCD2, MYB, DCDC2, SRPK2, RNF13, KRT18, CTSD, SENP6, RTN3, SYAP1,
MTOR, UBE2Z, STXBP1, CSE1L, RFX7, CCDC91, ZMYND11, DOP1A, ADCY1, SLC24A3, KTN1, MARK2, ITM2B, TAF3, GATA3, KMT2E, CIAO1, PHF14, FBXL18, EEF1A2, RAB1B, MBNL1, NFIB, GSE1, LRP10,
PITPNA, GRB2, SLC45A4, CCT3, GOLGA4, TASOR2, DENND1A, RPN1, PMEPA1, TTC3, NTN1, ASCC3, MYO16, LDLRAD3, EPHA4, GALNT6, PPDPF, RAB31, SEC23A, RASSF8, EYA3, ADCY9, TRA2A, AMFR, GATAD2B,
ACTN1, ATP5MJ, DHRS7B, TOM1L2, SEC11A, NINL, AKAP8L, HSP90AB1, CCSER1, ANO6, FAF1, GOLGA1, SIPA1L1, PLXDC2, NFAT5, KMT2A, EIF3E, CCND1, TMEM87B, SETD5, NOS1AP, THOC2, FAM193A, NDUFB4, NAALADL2,
DCLRE1C, PERP, HEATR5B, CMC2, SPATA7, ATP2B4, LAMTOR4, ITPRID2, ABL1, PROC, PLCB1, NUMB, DNAJC11, SMG1, DTNA, MAN1A1, NUDT19, AOPEP, SMG5, MBTPS1, PDSS2, MBOAT7, CD47, RPS24, TOP1,
MDM4, TFRC, CSDE1, PSMC2, NHSL1, SLC6A4, ALKBH5, SULF2, DNAJC1, EMP2, SCAMP2, TP53, MBD4, RPS2, MBD5, ATAD2, LPCAT1, CCDC47, UBTF, THBS1, PTP4A2, CARS1, TFF1, CAMKMT, PRDX5,
STT3B, MRPS34, PLXNA4, GTF3C1, SLC7A2, AKAP9, EIF3H, PPM1G, TPST1, SND1, MANBA, SYTL5, NT5C3A, ZFHX3, LLGL2, ZNF292, TANC2, KYNU, VTI1B, PRXL2A, FHIP1A, CENPF, THRB, UBE4B, USP32,
ANGEL1, SIDT1, ERC1, PABPC1, PBX3, PSMD12, SLC35E1, PIAS1, PTEN, ASXL1, GABPB1, FAM168A, CRYBG1, NUP210, PRLR, AKAP11, CADPS2, WWOX, SLC9A1, TRIM56, ARID4A, CXXC5, UBA2, RPS8, PKD1,
IGFBP5, TAF2, BTN3A3, CDC42BPB, OSBPL1A, WDR33, PRCC, TNKS2, MICU1, CBFA2T3, TRIP11, ANKRD11, TBC1D9, WASL, ZNF652, FAM120B, HNRNPUL1, CIP2A, VPS13C, SIPA1L3, EEF1D, PCNX1, PLEC, PARP14, PRR14L,
LURAP1L, SNRPB, MYO5A, H2BC8, SBNO1, CAPZB, HS2ST1, MASTL, PRKCA, ALCAM, LNPEP, ASPM, CNPY3, LRSAM1, SEMA3C, TPT1, MUSK, TRAPPC10, GFRA1, HM13, HACD2, RBBP6, SLC4A7, AP3M1, YWHAE,
SLC25A2, PIEZO1, CYB561, IQGAP1, CFDP1, ANKIB1, P4HB, FUT8, RAB8A, PRRC2B, SORT1, CA4, RANBP9, UBE2K, ANKS1A, DLG1, SMARCA4, SLF2, MTMR3, BMP7, PPP6R2, SLTM, CD63, RAD23A, ARID1B,
PIP4K2A, TRRAP, PKP4, VAV2, IRAK1, CSNK2A2, NPAS3, PCDH7, RBM15, EIF3A, DPYD, AK1, SEM1, HNRNPA2B1, ABCA12, MZT2B, NR2F6, ZZEF1, ACSL3, LMAN2, REV3L, RCOR1, CACNA1C, RAB14, GNAS,
ROCK1, TSPAN14, AMBRA1, EEF2, EPHA7, CHD6, DIAPH1, RANBP2, NLK, PRR11, GIPC1, CACNG4, TIMELESS, DDX6, IDE, KAT6A, NUCKS1, ZC3H14, MED13L, ERBB4, TIAM2, ADAMTS19, APBB2, TET2, SUMF1,
PNISR, CD81, DSPP, CKAP2, SLC19A2, CDKAL1, CMTM6, GNA12, SOX4, PLPP2, GSK3B, ATXN7, CALCR, EXOC6B, ACBD3, PTPRJ, MARCHF7, FAF2, ARL3, CALU, SPPL2A, TMEM245, VCP, LIN9, CENPB,
GAN, TTC7A, NECAB1, DDX46, RNF213, CDYL, VKORC1L1, PCNX4, CENPP, MECP2, ANK3, DENND1B, CMIP, SET, SFPQ, H2BC5, RPS3A, PHC3, PACS1, TENM3, STAG2, FRYL, RPS6, STRN3, CELF1,
RSF1, PRKRIP1, ATRNL1, COPB1, ARF1, MAST4, SYT1, BPTF, SETD2, PPHLN1, ANXA2, HDAC8, GALNT11, ATXN7L3B, TPX2, ZSWIM6, DIS3L, MALRD1, PSMB7, RAB6A, TUFM, NIPAL2, GTF2IRD1, ANXA4, RC3H2,
CCAR1, PDXK, WDR45, HS6ST3, EEF1B2, ZNF407, HSP90AA1, ARMC9, DDX56, SCCPDH, PARD3B, NPNT, KIF13A, AGO2, TFF3, MBTD1, EPS8, PPP2R5E, SLC38A2, PAPOLA, XPO7, NPC1, PLCB4, HMGB1, COX8A,
SPATS2, PPP1R13B, ZFP36L2, PSMA3, ACACA, TMEM164, CPSF1, MGP, DIP2C, ATP6AP1, MLEC, SCD, KMT2C, ZNF106, ABR, TERF2, MEIS2, UBL3, RPS10, NHS, DSG2, DIDO1, BRD2, PRKDC, ADIPOR2,
CD24, SQLE, WDFY2, MGMT, P2RX4, GNPDA1, ANKRD36C, RALGPS2, INVS, CRIM1, TBC1D32, TNRC6B, HPCAL1, PPM1H, SSH2, CANX, MED13, DDX39B, GALNTL6, ATP6V1H, MAP2K4, AMZ1, UBXN4, ZNF26, MARCHF5,
EPS15, HDLBP, RPS11, SATB2, TBL1X, CLTC, GALC, CDC50A, TUT7, TRPM7, RTN4RL1, CBFB, NF1, UCHL5, WIPF1, OGFR, DIP2B, CADM1, FANCA, MMP16, RPS5, NCOA1, SMC4
